Organism: Mus musculus
Source: Enrichr library SysMyo Muscle Gene Sets
Set type: genes differentially expressed in disease samples or models against controls
Resource: http://sys-myo.rhcloud.com/

Down-regulated or lower (68):
1700113H08Rik 2310065F04Rik 6230400D17Rik A230009B12Rik A430046D13Rik Adsl Akt2 Aldh5a1 Art3 Atpaf1 Aurka BC025920 BC052040 Bola3 Cars2 Ccdc73 Cept1 Chpt1 Ciao2b Dcun1d4 Ddo Dglucy Eif1 Eif1ax Eml1
Fam220a Fkbp5 Gm11517 Gp1ba Gtf2h5 Higd1a Hikeshi Icam4 Lmbrd1 Mars1 Me3 Megf11 Mims1 Mrpl48 Narf Ndufaf4 Nmnat1 Ntmt2 Nutf2 Otub2 Paip2b Pdzrn3 Pik3ip1 Pla2g7 Prxl2a
Pygo1 Rbx1 Rnf114 Rpl15 S1pr1 Sap18 Snrpn Spinkl Stab2 Tecpr2 Tmem201 Trappc2b Tubd1 Ube2n Zfp180 Zfp2 Zfp931 Znhit3

Gene list: MGS1364 Murine male age12wk tib anterior day7 post cardiotoxin injection v day0 GSE45577
Study: GSE45577
